Gene set: Mavoglurant
Species: Homo sapiens
Database: Enrichr library LINCS L1000 Chem Pert Consensus Sigs
Set type: genes differentially expressed after treatment with a drug or compound
Resource: https://maayanlab.cloud/sigcom-lincs/#/Download

Up-regulated or higher (245):
GNE, DMXL2, CTSK, EIF1AY, EDNRB, DOP1B, C1QB, UBB, PDGFD, COL11A1, TNFSF10, DAD1, CDK14, LRRC15, CCL2, FMO2, NTRK2, OLFM1, THBS2, BBOF1, DAZAP2, AGT, FRY, HMGN3, YME1L1,
SKAP2, CDC20, CASD1, GPRC5B, SLC16A4, FCGR3B, ALOX5AP, KLF2, CDHR1, ARPP19, VAT1, CLCA2, TOMM34, SAA4, SERPINE2, MAGEA6, ARNT2, CKAP4, TRANK1, CDC25B, ZNF277, SOX9, MAGEA3, EPB41L4B, FOS,
PARM1, COMP, HAL, TBXA2R, COMMD8, HLF, TIMM9, GBP1, VTCN1, DIPK1A, TXNRD1, PLEKHM1, MOCOS, DNAJC12, PAEP, SOX10, CAMKK2, SCFD1, ARMCX3, TLK2, IFIT1, KCNJ15, IGFBP1, SYNGR2, SLPI,
AQP3, DUOX2, SHMT1, BCHE, RAB36, MCTS1, STRN3, KRT1, GLS, TLR4, ANAPC13, GPD1L, RPS4Y1, SF3B5, PPM1H, HLA-DRB1, HACD3, CFI, POSTN, RAB21, ACOX2, CIRBP, ABHD3, UGT2B28, ADGRE1,
LYPD1, COBLL1, GDF15, LIMA1, CASP10, TBC1D9, CRLF1, PRAME, MT1HL1, CACNA1A, CD55, FKBP3, MRPS2, PRKCA, FAM13A, PPFIBP2, CD40, CHI3L1, ADI1, WDTC1, AKR1B10, OSBPL10, GSTT1, SIRT3, EAPP,
NAMPT, PLEKHB1, GATM, KAT2B, UTP14A, DSC3, SLC38A10, DCAF10, MB, CEMIP, PLAAT4, CALR, KDELR3, ATP6V0E2, MUC5AC, ARG2, CD74, CHL1, HLA-DRA, PTPRK, CLIP1, LSP1, FKBP4, APBB2, PAFAH1B1,
MYOF, FOXC1, REEP5, ATP6V1D, IRF9, TXNL4B, TIMM22, CPNE3, AUTS2, CA12, CCT2, TBL1X, TPM1, RRP12, DHCR24, ELL2, OLFM4, CXCL9, SLC39A6, ALOX5, SOSTDC1, UBE3C, EREG, CTSS, TPD52L1,
GPX3, ALG6, CBX5, CHP1, RXYLT1, PRRG1, HOOK2, TIMP3, SHB, FABP4, ASNS, CNOT4, DEFB1, FMO4, TP63, C1QA, ARMCX2, CYP3A5, OVGP1, STK10, IL13RA1, MORC4, CILP, SRP54, CHD7,
FTO, SNX10, YWHAH, SPAG1, TMEM45A, LXN, SESN1, SPOCK2, TRIM13, UAP1, SCGB1A1, COG7, GPX2, TCN1, TMEM255A, RNF167, MAGEA12, PMP22, MXRA5, PLK2, IKBKE, MINDY1, PCCB, CRYAB, GIMAP4,
SPP1, LGALS3BP, BPIFA1, CXCL11, BICC1, CREB3L2, BBOX1, RHOB, TMEM176B, IFIT3, FCGBP, PIGR, PYCARD, CXCL10, FBXO3, VCAN, CARMIL1, TPST1, LY96, EXT1

Down-regulated or lower (244):
COL4A6, NME4, ENC1, GNA15, TMEM131L, CCL20, ALPP, CCNB1, ECM1, WIPF2, CRIP1, FKBP5, GAS1, SLC1A3, MMP9, BIRC2, BIRC3, MUS81, ME3, IL13RA2, COL18A1, GNA11, ZNF318, RFTN1, CD48,
DVL1, FGFR3, LCK, ADIRF, HSPB8, GTF3C2, BCAM, EED, MSLN, CCND2, CXCL3, SELL, HS3ST2, SDC4, IQGAP1, LPXN, SOX17, GATA2, DAXX, CCDC85B, S100A10, CD3D, VPS28, SMYD2, COL7A1,
BHLHE41, PACSIN3, GAS6, MPPED2, TJP2, CXCR4, RFX5, ACLY, LIPG, CHST2, ANGPT1, GSTO1, HOPX, PLPP3, CDC42EP3, DDR1, SCGB2A1, RBMS1, IARS2, NRCAM, NR2F1, FABP5, ANXA1, FLNA, ASS1,
TCIM, RHOBTB1, TBX3, TRAF5, RBP1, DIO2, IL1R1, SNCA, INHBB, RRAS, DUSP2, SLC30A1, CR2, CAMK2N1, ERG, PRKCB, COL4A2, ANPEP, KRT19, FZD10, IGF1, VASH2, EMX2, AGR2, IGF1R,
PARP8, WDR7, CHMP2A, CIAO3, APOB, TPM2, CUX2, CCDC92, ITGA5, CST1, MYCN, PDGFC, MTF2, RAMP1, ACKR3, CD34, CD69, EIF5A, TCF4, JADE2, SLC5A6, CXCL13, IGHMBP2, TNFAIP2, BAG2,
ESR1, COL1A1, HTR2B, NR2F6, ING2, ZNF532, SYT1, RGS1, TNIP1, PEG3, FZD5, NDUFB8, LEF1, TPSB2, NDP, HMOX1, WT1, RGS5, EGR3, NUDT11, CD52, CXCL2, TMSB15A, FOXO1, SPINK1,
ADO, SSBP2, ZMYM2, RAD23B, POLR1D, PAGE4, PRDX4, ID2, LCP1, MYH11, TPD52L2, KCNE4, KRT8, EMILIN1, HIC2, SERPINA1, NCALD, TPSAB1, NT5DC2, RESF1, NOL3, SPRY1, ZNF423, C7, MYLK,
STT3A, ADH5, MEIS1, TF, BASP1, NAXD, RASSF2, N4BP2L2, DNTT, AKAP8L, CCNG2, CD9, HSPA8, CEBPD, CLGN, EMP3, OPN3, RARRES2, HPRT1, CD44, DPYSL2, MAOB, GMFG, KRT18, TEX10,
PIAS2, LSR, CST3, SLC1A1, PSMD3, TNFRSF1B, LAMP5, MRE11, EDN3, CCL19, NPR3, LMO4, PPP1R16B, SLC47A1, CDC45, CTSC, SMAD7, AKR1C3, PDLIM1, KLK6, RALA, MRPL12, NREP, GABRE, GSDME,
NTS, SAP18, SEMA6A, FST, MAP4K4, TWIST1, BCAT1, PCNA, CHRDL1, CPM, ANKRD49, LAMA5, OBSL1, ZNF589, MDK, ALOX15B, CLU, LY86, SYNPO
